BRD-K26122955
Homo sapiens, Harmonizome dataset LINCS L1000 CMAP Chemical Perturbation Consensus Signatures

Set type: small molecule perturbation
Association: gene-small molecule associations by differential expression of gene following small molecule perturbation
Measurement: gene expression by L1000 assay

Increased expression (234):
CRIP1, ECH1, UBE2L6, GALT, OSR2, SMARCD3, EFNA4, FBXL15, IFI35, TRIM31, HDHD3, VAMP5, RALY, BMP1, RBM42, BBS4, LTBP4, RHOC, H2AC6, ZNF821, ANKZF1, SSPN, FLT3LG, CCDC22, GSTK1,
IFT140, MZT2A, ARF5, PRR14, FAM50A, AHDC1, GPKOW, AP1G2, OXLD1, MYLK3, AEBP1, CFD, TJP3, CFTR, CIB1, DNASE1, ACADS, CTSF, P3H4, MYT1, MAP3K6, BLVRA, TCIRG1, PLEKHF1, PLXNA3,
DCTN2, E4F1, IFT70A, VPS16, REX1BD, CDK5, SNTA1, RNFT2, BCL7C, PCOLCE, SNRNP35, TRPC4AP, SLC2A6, CARS2, MPST, ATP9A, CDK5RAP1, METTL25B, H2AC13, ANKRD40CL, FASTK, GPS1, H2AC14, GFER, NAA10,
PLP2, GOLM1, TNXB, FAHD2A, DDX23, PFDN5, POR, SSBP2, POGLUT2, PAFAH1B3, LRP4, ASAP3, AMDHD2, SMARCC2, PSMD13, ZFP30, SH2D1A, TMEM187, IL32, NARF, TBX1, FBLN2, MAB21L1, MSX1, TM4SF20,
PELP1, PIGT, DYRK1B, RABEP2, H1-2, CENPX, S1PR4, RPGRIP1L, TTLL3, BORCS6, WDR13, DVL2, ZNF248, GAA, PLCG1, WNT5A, PNPLA6, EXOSC7, S100A13, ARL6IP4, ZNF14, TWF2, ZNF767P, DGAT1, LRP1,
OCEL1, SLC4A2, PGLS, BLVRB, PKNOX2, APOA4, CEP131, ARFGAP2, TEX264, DGKA, TNK2, HCFC1R1, POLD2, COL1A1, SAMM50, ETHE1, ANTXR1, PRR13, GLT8D2, ROR2, NELFE, GABRE, GSDMB, TMPRSS2, CTSZ,
LMAN2L, H2AC25, RPS6KB2, NR1H3, ETFB, CIB2, BAZ2A, CUEDC2, FAM3A, PICK1, NDUFAF5, NYNRIN, MVP, SYT17, MN1, CAND2, HAUS7, ATP6V1F, XYLT2, CBLC, ZNF785, DCUN1D2, EFEMP1, PQBP1, MXRA7,
PRAF2, ZDHHC8BP, UBXN1, GNAL, ORMDL2, TCAF1, SRPK2, CTSW, PDZRN3, PEX16, COASY, HCP5, IL11RA, CAMK1D, CDH17, DCTN3, ACD, LRFN3, TAFAZZIN, SIRT2, VSTM4, HS3ST1, CLU, XAB2, CLIP3,
IGSF3, NUMA1, ARHGEF1, DDAH2, PMCH, MDK, ERI3, SLC25A20, CARM1, NDUFB11, LRCH4, MTUS1, LMBR1L, EFNA3, SPI1, ZNF205, AP4M1, STARD3, IFNAR2, GBP2, DNAJC8, PRSS21, MGMT, PCGF2, ZNF467,
SMARCB1, SIRT4, NTHL1, GMPPA, ACTR1B, MUC13, RASSF7, HDAC1, SNED1

Decreased expression (237):
MSRA, NPHS2, HAO2, SERPINB10, ADGRA3, BHMT, CUBN, SLC22A6, SLC13A3, UMOD, KCMF1, DPYS, PUM3, SLC17A1, UBA5, URB2, SLC22A8, ADAM20, MCTP1, GBA3, TCERG1, SLC22A2, CYP4A11, YRDC, TXNRD1,
SEC23B, PARM1, EIF3J, RAP2B, SLC6A13, ALDH8A1, PAH, ABCE1, EHD4, TFB2M, SLC12A3, TNFRSF17, CRYAA, SLC22A11, PRDM1, FBXW11, XPOT, SLC2A9, CDH3, ADSS2, PPP2CA, SPRY4, MMP8, UTP3, ZFR,
ZNF215, ATP6V0A2, COTL1, SLC17A3, NOL11, SERPINB2, PRPF38B, GLYAT, CTNNAL1, HSPA13, KRT10, SIRPB1, AGPAT5, GTPBP4, PTP4A1, HSPA9, DHX15, PIK3CG, ANXA3, ARF4, ANKRD34C, DDAH1, STRAP, LGMN, AJAP1,
ZNF550, NECAB2, PTRH2, ZZZ3, IVNS1ABP, TRPV5, CHRM3, SH2B3, IARS1, ST3GAL6, RNASE3, TMED7, DERL1, SATB2, ART4, PTH1R, SLC12A1, IL18R1, APOM, GRPEL1, MS4A3, SRPRA, PROZ, LARS1, PSMD12,
TPT1, CDV3, SLC7A2, KRT38, ODR4, EPHA2, JCHAIN, COPS2, CARD8, STARD13, FOXE3, NOCT, SPATS2L, BMAL2, PAWR, SLC5A4, TMEM33, FTCD, STRN, PDZD8, AQP2, DYNLL1, GPR52, KL, GRM2,
NEUROD6, SFPQ, TOMM20, CADM3-AS1, TNFSF18, MCFD2, MS4A2, BCAS2, CCT5, GJD2, ISG20L2, CNTN2, PLAU, CSTF3, HSPA5, PCDHB1, FGF22, OPRK1, BHMT2, GSTA3, TAL1, CHRM2, EAF2, CLINT1, RFPL3,
ZER1, MAPK8, PRG2, OTUD4, DHFR, BBOX1, APOL5, CCT2, AEN, LRRC59, PCSK2, FBXO28, CYP24A1, ASCL3, GADD45A, KPNA4, AIF1, CAMSAP1, AFF4, NPR3, KHDRBS3, PGLYRP1, TOGARAM1, DDX21, DNAJB9,
USPL1, MYC, DR1, KCNMB1, ELL2, NUP153, IL4R, LILRA2, RNF208, CASR, ANP32E, SLC5A2, MOGAT2, BPI, CRISP3, STT3A, UCHL5, SLC12A6, CRHBP, HOXA4, SLC7A1, ITGA2, STAM, ENOSF1, TSR1,
AMD1, CSDE1, SLC7A9, PSMD7, RAPGEF4, SEC63, ALKBH1, UBE2D2, HSPH1, AGO2, SCAMP5, BNIP2, PACC1, UBXN2B, KCNJ1, WDR3, SLC25A32, RCHY1, RIPK2, ZC3H7B, CLDN1, CDK14, GGH, DNAJA1, VCAM1,
HOXA5, GTF3C4, HHEX, AGTPBP1, CTSG, UBB, FGF1, DNAH6, TNFRSF10D, RNF138, TRIM37, TJP2
